Organism: Rattus norvegicus
Source: Enrichr library TG GATES 2020
Set type: genes differentially expressed in rat or human cells and tissues after a compound
Resource: https://toxico.nibiohn.go.jp/english/

Genes (148):
Acly, Adam15, Adamts7, ALDR5, Angptl4, Ankrd33b, Por, Arhgap26, Arl4a, Asl, Atf5, Atp1b1, C11h21orf91, C5h1orf210, Cadm1, Cd24, Cdh11, Cdk12, Chd7, Cldn10, Cldn25, Coq10b, Crebl2, Crot, Ctdspl,
Cxcl12, Cyp26a1, Cyp8b1, Dcaf13, Edem1, Eepd1, Eif4ebp3, Elovl2, Elovl6, Eva1a, Extl1, Fabp5, Farp2, Fasn, Filip1l, Fkbp5, Foxa3, Foxh1, Foxo1, Gclm, Glt1d1, Golt1a, Got1, Gpam, Gpatch4,
Hdhd3, Hipk2, Hycc2, Il6r, Impa2, Inhba, Inhbe, Itga6, Ivns1abp, Junb, Kank2, Klf2, Krt19, L3hypdh, Lama3, Lima1, LOC100909928, LOC100912602, LOC501038, Lpin1, Ltbp4, Ly75, Mgll, Mt2, Myo1b,
N4bp2l1, Nacc2, Nfe2l2, Nfyb, Nnmt, Nol8, Nqo1, Nr1h4, Nr5a2, Nsdhl, Otub2, Pabpn1, Palmd, Paqr7, Paqr9, Parpbp, Pbx2, Pdlim2, Pfkfb1, Pklr, Pla2g12a, Plin2, Ppargc1a, Ppargc1b, Ppl,
Ppp1r15b, Psat1, R3hdm2, Rell1, Retreg1, Rmdn2, Rnf144a, S1pr1, Scly, Sdc1, Sdc4, Sds, Sigmar1, Slc13a4, Slc16a10, Slc25a10, Slc25a15, Slc25a32, Slc2a1, Slc34a2, Slc41a3, Sltm, Smco4, Sorl1, Spice1,
Spring1, Stac3, Stat3, Steap3, Dst, Timp3, Tkfc, Trib3, Trim47, Tsc22d1, Usp2, Vnn1, Vps13c, Wasl, Wfdc3, Wipi2, Xiap, Zcchc7, Zfp189, Zfp354a, Zfp958l1, Zfyve1, Znrf3

Set: 9hr nicotinic acid
